# Ranolazine_SW 900

Organism: Homo sapiens
Source: Harmonizome dataset Tahoe Therapeutics Tahoe 100M Perturbation Atlas
Set type: drug perturbation
Association: gene-drug perturbation associations by differential expression of gene following drug perturbation
Measurement: gene expression by RNA-seq

Ranolazine perturbation in SW 900 cell line (Tahoe Therapeutics)

Increased expression (100):
CXCL8 NAMPT ITGA1 PTGS2 RICTOR CD109 GBE1 DENND5B RNF145 TENT2 TRIO GOLGA4 RBPJ COG5 HIF1A SOS1 HELZ NIPBL NAP1L1 OGA SRP54 ESYT2 IRAK3 MARCHF6 ARHGEF12
PNISR NUP58 PELO TPR SPAG9 ZCCHC7 CDC27 TAF1D SETD5 WAC SUCO FOXO3 MMAB NEK7 PUM2 TMEM165 EIF1 WDR45B MIS18BP1 MAP3K9 TM9SF3 MCTP2 NPM1 UBE2H CTBP2
ETNK1 PLOD2 CAB39 SEC24A EPS8 LCORL FOXJ3 SFXN1 RPS6 MT2A CRIM1 GPCPD1 UBE2D3 ZC3H12C WDR43 TRA2A ZEB2 RAB3GAP1 RB1CC1 CDC73 RBM25 ATP13A3 ZMYM2 BIRC3 MARK3
PICALM INSIG2 ZC3H11A GPBP1 SIK3 VAPA HNRNPH1 TIAL1 CNOT2 RAB6A RPL37A FNDC3B FRYL SNX13 RPS16 LUC7L3 NBAS DHX15 ANKRD28 RAB1A PCBP2 SEC23A GOLT1B SS18 CNOT4

Decreased expression (100):
- FN1 (fibronectin 1)
- GAPDH (glyceraldehyde-3-phosphate dehydrogenase)
- NRG1 (neuregulin 1)
- ASPH (aspartate beta-hydroxylase)
- NDRG1 (N-myc downstream regulated 1)
- EXT1 (exostosin glycosyltransferase 1)
- VCL (vinculin)
- HMGA2 (high mobility group AT-hook 2)
- SQSTM1 (sequestosome 1)
- LOC102724023 (glutamine amidotransferase class 1 domain containing 3B)
- MAP1B (microtubule associated protein 1B)
- ITGA2 (integrin subunit alpha 2)
- HSP90AA1 (heat shock protein 90 alpha family class A member 1)
- IFI27 (interferon alpha inducible protein 27)
- CYP1B1 (cytochrome P450 family 1 subfamily B member 1)
- POTEF (POTE ankyrin domain family member F)
- KCNQ5 (potassium voltage-gated channel subfamily Q member 5)
- EGR1 (early growth response 1)
- TXNIP (thioredoxin interacting protein)
- ACTG1 (actin gamma 1)
- TMSB10 (thymosin beta 10)
- SOX4 (SRY-box transcription factor 4)
- SYT1 (synaptotagmin 1)
- HSP90AB1 (heat shock protein 90 alpha family class B member 1)
- IFI16 (interferon gamma inducible protein 16)
- VEGFA (vascular endothelial growth factor A)
- HLA-B (major histocompatibility complex, class I, B)
- PTMA (prothymosin alpha)
- PLCB1 (phospholipase C beta 1)
- ZC3HAV1 (zinc finger CCCH-type containing, antiviral 1)
- FTH1 (ferritin heavy chain 1)
- TMSB4X (thymosin beta 4 X-linked)
- NTN4 (netrin 4)
- ENO1 (enolase 1)
- CANX (calnexin)
- MCL1 (MCL1 apoptosis regulator, BCL2 family member)
- RNF213 (ring finger protein 213)
- S100A6 (S100 calcium binding protein A6)
- CALM2 (calmodulin 2)
- ACTN4 (actinin alpha 4)
- TNNC1 (troponin C1, slow skeletal and cardiac type)
- PALLD (palladin, cytoskeletal associated protein)
- ETV1 (ETS variant transcription factor 1)
- LMNA (lamin A/C)
- ZFP36L1 (ZFP36 like 1 zinc finger CCCH-type)
- STAT1 (signal transducer and activator of transcription 1)
- NUCKS1 (nuclear casein kinase and cyclin dependent kinase substrate 1)
- VIM (vimentin)
- GRB10 (growth factor receptor bound protein 10)
- AKAP12 (A-kinase anchoring protein 12)
- CDH11 (cadherin 11)
- HMGA1 (high mobility group AT-hook 1)
- FTL (ferritin light chain)
- STC2 (stanniocalcin 2)
- EIF2AK2 (eukaryotic translation initiation factor 2 alpha kinase 2)
- IFI6 (interferon alpha inducible protein 6)
- HILPDA (hypoxia inducible lipid droplet associated)
- JUN (Jun proto-oncogene, AP-1 transcription factor subunit)
- YWHAZ (tyrosine 3-monooxygenase/tryptophan 5-monooxygenase activation protein zeta)
- AHNAK (AHNAK nucleoprotein)
- ERRFI1 (ERBB receptor feedback inhibitor 1)
- ABL2 (ABL proto-oncogene 2, non-receptor tyrosine kinase)
- LOXL2 (lysyl oxidase like 2)
- GLIS3 (GLIS family zinc finger 3)
- PLIN2 (perilipin 2)
- TPM4 (tropomyosin 4)
- DST (dystonin)
- NCOA7 (nuclear receptor coactivator 7)
- P4HB (prolyl 4-hydroxylase subunit beta)
- TSC22D1 (TSC22 domain family member 1)
- GLUL (glutamate-ammonia ligase)
- FOS (Fos proto-oncogene, AP-1 transcription factor subunit)
- TAGLN2 (transgelin 2)
- SCD (stearoyl-CoA desaturase)
- SFRP1 (secreted frizzled related protein 1)
- TM4SF1 (transmembrane 4 L six family member 1)
- FLNA (filamin A)
- SFTPA2 (surfactant protein A2)
- ENO2 (enolase 2)
- MYH9 (myosin heavy chain 9)
- NHS (NHS actin remodeling regulator)
- RRBP1 (ribosome binding protein 1)
- S100A10 (S100 calcium binding protein A10)
- CAPN2 (calpain 2)
- H1-0 (H1.0 linker histone)
- TMEM156 (transmembrane protein 156)
- AHNAK2 (AHNAK nucleoprotein 2)
- TGFB1 (transforming growth factor beta 1)
- CENPF (centromere protein F)
- KCNMA1 (potassium calcium-activated channel subfamily M alpha 1)
- EIF4A1 (eukaryotic translation initiation factor 4A1)
- NAV1 (neuron navigator 1)
- MAPKAPK2 (MAPK activated protein kinase 2)
- WDR1 (WD repeat domain 1)
- ATP1B1 (ATPase Na+/K+ transporting subunit beta 1)
- CD44 (CD44 molecule (IN blood group))
- IGFBP3 (insulin like growth factor binding protein 3)
- MKI67 (marker of proliferation Ki-67)
- AEBP2 (AE binding protein 2)
- BSG (basigin (Ok blood group))
